Gene set: Rucaparib (phosphate)_A-427
Species: Homo sapiens
Database: Harmonizome dataset Tahoe Therapeutics Tahoe 100M Perturbation Atlas
Description: Rucaparib (phosphate) perturbation in A-427 cell line (Tahoe Therapeutics)
Set type: drug perturbation
Association: gene-drug perturbation associations by differential expression of gene following drug perturbation
Measurement: gene expression by RNA-seq

Increased expression (100):
HSP90AB1, YAP1, ITGB1, HSP90AA1, GAPDH, AREG, RTN4, ANKRD12, PCBP2, ROBO2, CCN2, RRM2, NLGN1, POTEF, EIF4G2, JMJD1C, NDUFV2, RAB7A, TRA2B, SLC2A3, VMP1, HSP90B1, HNRNPA2B1, YBX1, CCNL1,
PDGFC, EEF1A1, SMC4, TPM3, FXR1, SEMA3C, POLR2A, PHLDA1, PPP6R3, ASPH, ERRFI1, CPOX, ACTG1, DCBLD2, EPHA6, TUBA1B, IMMP2L, P4HB, TBK1, HIVEP2, ERC1, HSPA9, FNDC3B, WDPCP, WWOX,
MGAT4C, PDIA6, SERPINB2, TMEM41B, NHSL1, OLR1, TBL1XR1, HLA-A, ERO1A, PUM2, RAPGEF6, PABPC1, POLA1, FTH1, IGF2BP3, USP34, PCDH9, ADAM17, ANKRD17, ARRDC3, EGR1, BRD2, HNRNPA1, FAT1, EPHA5,
KCMF1, ATP11A, UBE2D3, HUWE1, EEF2, APLP2, HSPD1, PTMS, TPI1, HSPA8, CEP192, RBM25, DNAJC5, LRMDA, PMEPA1, FLNA, UBR4, ENO1, DIAPH3, PRELID2, HMGA1, RBM39, IPO7, USP14, SRRM2

Decreased expression (100):
HSPA5, ERBB4, DPYD, ALDH1A1, CELF2, CLDN1, RASAL2, MMP12, ZNF804A, SEMA3A, SNCA, STARD4, ZBTB20, RPS3, EGFR, NR5A2, EIF1, DLC1, CMIP, SMURF2, ITSN1, MYL12A, CAVIN1, RAD21, LMO7,
PCDH7, RAI14, CDK6, LARS1, NIPSNAP2, NEBL, RPS27A, DST, RPL12, RPS16, TSPAN5, SRGAP1, ARL6IP1, SLC25A36, EHBP1, CNRIP1, SLC38A2, MAP1B, RPL35A, RPL38, MAP4, NSD1, EIF2AK1, H1-0, S100A6,
CAMK2D, RBMS3, WSB1, FSTL5, RSL1D1, RPL37A, CARD16, RIMS2, RAP1GDS1, BLTP2, PARK7, RPL34, ASTN2, SEC62, RPS19, TEAD1, GARS1, RPS29, CALM2, MTAP, SPIDR, PATJ, UBE2K, RPL36A, AHNAK,
RPL13A, RPL18, SYT1, RPL36, RPS8, WASF2, SBNO1, PCNP, YES1, HNRNPU, TMEM131, PACS1, IPMK, GNL3L, CCT4, BASP1, THOC2, FAM162A, RNF216, SSR3, ACSL4, SEPTIN10, CAMK1D, HNRNPK, ELP4
